Gene list: BRD-K80424876
Species: Homo sapiens
Database: Harmonizome dataset LINCS L1000 CMAP Chemical Perturbation Consensus Signatures
Set type: small molecule perturbation
Association: gene-small molecule associations by differential expression of gene following small molecule perturbation
Measurement: gene expression by L1000 assay

Increased expression (295):
ARHGAP25 POLR2C TNPO3 ABI3BP ZNF695 DNAJC7 EZH2 ZNF10 SIGLEC6 VCPIP1 ZCCHC8 GLCE PIGG IL11 HNRNPA1 TBC1D19 XCR1 TMBIM6 BBS9 RET ADD3 CAPN6 GLYR1 SDF2L1 TRPA1
SLC35B1 CENPC RAB11A KRTAP4-7 TAS2R8 ITM2C EDN3 BRD2 MMP26 MYL6 GNA11 PDIA4 CCDC15 ZKSCAN8 BSDC1 PRKAB1 TBX3 SCN11A GOLGA6A ZSCAN32 GNAT3 SLC33A1 LIMCH1 NMBR TMEM41B
SEMA3E MYLIP PRDM4 NFS1 PGAP3 CREG1 TBXT IL11RA NAP1L2 TRIP4 H1-10 PPWD1 FRK GS1-600G8.3 TAC1 APP CYLC1 ERCC5 RIOK2 NECAP2 ZNF394 HRH4 CNOT2 ZNF75D TSPAN7
IFT20 COL9A3 NSUN7 IFNA16 MS4A2 ACSM3 ING4 RSRP1 ZNF154 PCSK1 ZRSR2 ECI2 EIF2B1 GSTK1 ZNF280A GAL SPSB3 PLEKHA1 CROCCP2 DCAF1 FZD10 PDIA3 SNIP1 HNRNPA3P1 MANBA
NLGN4Y CPM SDF4 ERP29 EIF1 RBM28 TENT5A DLX2 ANKRD55 PROM1 AHCYL2 FASTK GAS6 TAS2R16 ZNF549 MTO1 DNAI4 GAGE1 ZW10 LAX1 VPS8 NASP ADTRP SEC14L5 MCF2L2
RSRC2 NXF1 DNAJC9 RAB9BP1 PDE1C KLRB1 CCR4 POLR1HASP TTC21B SLTM EML2 CD34 LILRB5 HDAC1 PI4K2A USP29 TTC17 KLHDC10 TMEM39B NES TRMT2B BTRC FAM114A1 OR2B2 KCNH2
KHDC4 CBLIF QTRT2 OR2B6 NECAP1 CBLL1 HARS2 BMP5 AFF4 THAP9 IL6 ZNF212 KERA KCNG1 STYK1 ABHD5 THAP9-AS1 BAG3 BTN2A2 COBL CD247 LHCGR PTN OR1E1 LITAF
ABCD2 JARID2 IST1 DHTKD1 CHP2 BMS1 GNRHR PPP2R5A STX18 COLGALT2 ZNF767P RNF125 LGR5 ATP5F1B HLA-G ADAMTS9 DDX23 CRELD2 CENPQ KANSL2 CSRNP2 ATG4A IGF2R VPS50 CEP104
SFSWAP GALNS EPPIN UTP25 DHX16 SRP14 MMP20 CTAGE1 BPESC1 TRAF3IP3 TMT1A SYCE1L ZNF770 MAN2A1 CENPI MC3R RIC3 SMPDL3B DERL2 ITPRID2 PNISR NPVF BTD ICMT ZBTB6
GNG12 TAP2 GSDMB WAPL GALNT11 HLA-C FEM1C KDM7A OR7E24 OGA SECTM1 ZNF157 RAB3GAP1 NEMP1 PAFAH2 GCC1 GDNF ABCG2 DAP3 FIG4 FBXO38 ABHD17A EDRF1 ACO1 HFE
SNX29 TP53I11 RINT1 SUMO1 TUBA1A ZNF480 KIR2DL4 LZTFL1 RPAP3 TNP2 PRKACB ADAMTS6 NR1H3 NEU3 IFNA14 GPX5 ERP44 MFSD12 AP4E1 NLRP1 ALDH1A2 CDK11A CD3E MYCT1 ANXA13
KLF8 SERPINB7 IFT27 ARSB NDUFB2 UBE2L3 CFAP43 TUBB1 TMEM144 PLPP3 TLL1 ERLIN1 IFT56 FKBP2 FAM204A FUS KRT34 CYP2B6 USP53 SECISBP2

Decreased expression (257):
ENTPD6, LOXL1, LZTS3, GSTM1, EBI3, TRIP10, GSTM2, PYGB, ALS2CL, SMG5, LOX, COL10A1, CDS2, DHPS, ZNF337, LILRB3, CACNB4, OR10H1, MIR124-1HG, NR6A1, PYY2, SASH3, TCEAL4, RBM15B, DZANK1,
ACVR2A, HNF4A, KIF1C, NPY, PELP1, SLC37A1, PCIF1, HOXC8, SPIDR, RNF31, SOCS7, LIN7A, SUGCT, VAX2, LILRB1, MYBPC3, PLXNB1, ABCA4, TBC1D16, MAPKAPK3, NOP14-AS1, HTR5A, COMP, FSTL3, CSK,
HPD, AOX1, ACTL6B, RAD51D, HEATR6, DEAF1, PHF7, VAPB, GIPC1, B4GALT7, PTGES2, NHLH2, BCL2L1, DCAF4, ARMC6, TNP1, ZBTB32, LIMD2, ITGB4, PRB3, SLC66A1, GADD45GIP1, PEAK1, BIK, ACTA2,
NPR1, PRRX1, MYBL2, CENPB, TERT, PLPPR2, SMARCA4, FBXL2, SPTBN2, CEBPA, CDKL2, EXD3, ATP2B2, HR, DBNDD1, THBS1, GRINA, SCN2A, FAT2, FAAP24, PSMG1, S100A2, TANC2, NTAQ1, ZC2HC1A,
GFUS, ALPP, AHCY, PLAAT2, CSNK2A1, HOXA6, ZNF629, DDRGK1, RPL7, LINC01963, RFX2, MYT1L, SLC19A4P, HKDC1, SINHCAF, TOP6BL, PRB1, NUDT4, IRS1, SH3GL1, RABGAP1, PTPN9, SLC12A8, LDHA, FANCA,
KCNQ1DN, FBRS, SLC35C1, ZBTB7B, BLMH, COX5A, DKKL1, SKI, RNF19A, NIPSNAP1, GTF3C5, GRP, AHNAK2, TPM4, INPP4B, SHC3, IFT22, TSPYL5, ZNF358, EIF3G, ITPA, IFNAR2, TP53TG5, PKD2, PIN1P1,
ECSIT, NT5C3A, HDHD3, AP5S1, CTIF, AKAP4, LTBP2, NTM, POLL, TAGLN, RRAGD, ATIC, S100A5, POMT2, CD80, KCNIP2, COL11A1, EXOSC4, PLPPR4, SMG7, TREM1, LRRC32, RAB3D, SCMH1, DTX2,
PPP4R1, GMNN, RABL6, UBE2NL, ACTL7B, OPLAH, PKD2L1, AGPAT3, FHOD3, EMX1, REEP5, HES2, ATP10A, PKN1, CNN2, MTCH2, CORT, ADH1B, PPP1R13L, SCRIB, TGM1, GPC1, KPNA3, PACS1, HP,
ZFTRAF1, NEUROD6, SPON1, BIRC7, PADI1, PDXK, UBR5, AKAP11, CAD, COL5A1, TPM2, GLP1R, DSG2, EPS8L2, TMEM177, PDLIM7, THEM6, TFEB, FNDC4, USF2, SPPL2B, ITPK1, MMP24, THBS2, IKZF4,
SAP30L-AS1, GUCY1B1, ALDH5A1, VPS51, LRP3, FZD1, PPP1R14B, WDR43, IMPDH2, TSPY1, UNC45A, SBF1, JADE2, PPAN, SCN3B, CCN5, ATP7A, FOSL2, HCFC1R1, AEBP1, OSGIN1, EREG, PCDHB12, LTA, IPO5,
NF2, ZFP64, CHRNA2, EIF2S1, GET3, ABCG4, IL36A
